Organism: Homo sapiens
Source: Enrichr library RNAseq Automatic GEO Signatures Human
Set type: genes differentially expressed between conditions of a GEO RNA-seq study

Up-regulated or higher (250):
ABCD3, ABCE1, ACSL4, ACTR2, ACTR3, ADAM10, ADAM9, ADGRG6, AFAP1, AFF4, AMD1, ANKRD13A, ANKRD17, ANLN, ANO6, APP, ARFGEF2, ARHGAP11A, ASAP1, ASPM, ATP11C, ATP13A3, ATP2A2, ATP2B1, ATRX,
BCLAF1, BOD1L1, BTAF1, CALU, CAND1, CANX, CBFB, CCNA2, CD109, CD164, CD46, CDC27, CDC50A, CDH13, CDK2AP1, CENPE, CEP170, CFAP97, CHD1, CHML, CLIC4, CLINT1, CLIP1, CMPK1, COL4A1,
COL5A2, COL5A3, CORO1C, CPD, CPNE3, CRIM1, DDX21, DDX3X, DEK, DEPDC1, DHX15, DNAJC10, DPYSL3, DSE, ECT2, EFR3A, EID1, EIF4A2, EIF4E, ELL2, ERBIN, FAM120A, FAT1, FBXW11, FER1L6,
FKTN, FNDC3B, FRMD6, FUBP3, FYTTD1, G3BP2, GALNT7, GFM1, GLS, GNG12, GOLIM4, GOLM2, GOLPH3, GREM1, GTF2I, HEG1, HIF1A, HMMR, HNRNPR, HSPA13, HSPH1, ICE1, IL6ST, IL7R, IPO7,
IQGAP1, IREB2, ITGAV, ITGB1, ITPRID2, KIF14, KIF20B, KIF5B, KLF6, KNL1, LARP4, LMAN1, LRRK1, MAGT1, MAN2A1, MAPK6, MARCHF6, MARCHF7, MATR3, MBNL2, MED1, MED13, MED13L, MT-ND4L, MTDH,
MTPN, NAA15, NAA25, NCEH1, NCKAP1, NEDD1, NEK7, NLN, NOTCH2, NPTN, NUP58, OPA1, OTUD4, PANK3, PAPSS2, PDS5A, PHF6, PHTF2, PJA2, PKN2, PLCB4, PLEKHB2, PLK4, PLOD2, PLS3,
POLR2B, PPIP5K2, PPP1CC, PPP1R12A, PRKAA1, PRKAR1A, PRKCI, PRP4K, PRPF40A, PTPN11, PUM1, QKI, RAB18, RAD21, RAD23B, RANBP2, RAP1B, RHOBTB3, RND3, SACS, SCYL2, SEC23A, SEC31A, SEL1L, SEMA3D,
SEPTIN11, SERINC1, SERPINE1, SERPINE2, SETD7, SKIC3, SLAIN2, SLC25A24, SLC30A9, SLC38A1, SLC38A2, SLC39A6, SMARCA1, SMARCAD1, SMC1A, SMC4, SMG1, SNAPC1, SON, SPDL1, SPIN1, SPOCK1, SPTLC1, SRP72, SRP9,
STAG2, STAM, STT3B, SUZ12, TASOR2, TDG, TFRC, THAP12, THBS1, THUMPD1, TM9SF3, TMED2, TMED7, TMEM245, TMEM65, TMOD3, TMPO, TMX3, TNC, TNPO1, TNRC6A, TOP2A, TPM4, TRAM1, TRIO,
TWF1, TXNRD1, UBA6, UBE2D3, UBE3A, UBQLN1, UBXN4, UHMK1, USO1, USP1, VPS13A, VPS35, WAC, WASHC5, WWC2, WWP1, XPO1, XPOT, ZFP91, ZFR, ZMPSTE24, ZMYND11, ZNF146, ZNF644, ZNF664

Down-regulated or lower (250):
ACAT2, ANXA11, ANXA2, ANXA3, ARPC1B, ATP5F1E, ATP5MC1, ATP5MF, ATP5MG, ATP5MJ, ATP5PD, ATP5PO, AURKB, BRI3, BUD13, BUD31, C12orf57, C1orf198, C4BPB, CABLES1, CD63, CENATAC, CHCHD10, CHCHD2, CHLSN,
CKB, CKS1B, CLU, CNN1, COPS6, COX4I1, COX5B, COX6B1, COX7B, COX7C, COXFA4, CPNE7, CPSF4, CRIP2, CSRP1, CTB-63M22.1, CWC15, CYBA, DCXR, DHCR7, DYNC2I2, EBP, ECHS1, ECI1, EEF1A2,
EEF1D, EEF1G, EIF3F, EIF3K, ELOB, FADS2, FAM50A, FDFT1, FDPS, FIBP, FKBP3, FSCN1, FTH1, FTL, GABARAP, GAPDH, GAS6, GET4, GNB2, GRHPR, GSTM3, GSTM4, GSTP1, GTF2IP1, GUSB,
H1-0, H1-10, H2AX, HAUS7, HSPB1, IGFBP2, IGFBP3, IGFBP6, IL32, ISYNA1, JPT1, JTB, KRT17, KRT18, KRT19, KRT7, KRT8, LAMTOR4, LOXL1, MCAM, MCM7, MDH2, MDK, MEST, METRN,
METTL26, MRPL11, MRPL52, MRPS21, MRPS24, MT-CO1, MT-CO2, MT-CO3, MT-ND1, MT-ND6, MVD, MYL12A, MYL12B, MYL6, MZT2B, NANS, NAXE, NDUFA2, NDUFB1, NDUFB2, NDUFB8, NDUFV2, NEDD8, NENF, NME2,
NNMT, NOP53, NPC2, NPPB, NSDHL, NSUN5P2, PABPN1, PACSIN3, PDLIM1, PFDN5, PHPT1, PLAAT3, PLAU, PLEKHO1, PLTP, POLD2, POLR2L, PPIA, PPP1R35, PRDX5, PSMB3, PSMB4, PSMC3, PSMD4, PSME1,
PSME2, PYGL, RAB13, RAB32, RACK1, REC8, RFXANK, RHOC, RNASEH2C, RNF181, RNPEP, RP11-761N21.2, RPA3, RPL10, RPL10A, RPL11, RPL12, RPL13, RPL13A, RPL15, RPL17, RPL18, RPL19, RPL23, RPL23A,
RPL24, RPL26, RPL27, RPL27A, RPL3, RPL31, RPL32, RPL35, RPL36A, RPL36AL, RPL37, RPL37A, RPL38, RPL39, RPL3P4, RPL41, RPL7A, RPL8, RPLP1, RPLP2, RPS10, RPS11, RPS12, RPS13, RPS14,
RPS15, RPS15A, RPS16, RPS17, RPS18, RPS19, RPS2, RPS20, RPS21, RPS24, RPS25, RPS27, RPS27A, RPS29, RPS3, RPS4X, RPS6, RPS7, RPS8, RPSA, S100A10, S100A13, SEM1, SERF2, SFN,
SIVA1, SLC25A1, SLC25A29, SLIRP, SNRPB, SNRPD1, SNRPD2, SNRPG, STUB1, TAGLN, TAGLN2, TALDO1, THY1, THYN1, TIMM8B, TINAGL1, TK1, TMSB10, TOMM7, TUBB6, TYMS, UPK3BL1, UPP1, VAMP8, ZNHIT1

Set: Modification Alteration Ebv Gc GSE135176 4
Study: GSE135176
